Gene list: Data Pten-Deficient Brain Microvascular GSE112373 1
Species: Mus musculus
Database: Enrichr library RNAseq Automatic GEO Signatures Mouse
Study: GSE112373
Set type: genes differentially expressed between conditions of a GEO RNA-seq study

Up-regulated or higher (250):
Abi3, Acer2, Adamts16, Adamts1, Adamts6, Adamts9, Adarb1, Adgrg6, Adh1, Adipor2, Adm, Aif1l, Akap11, Amd1, Ampd2, Ankrd33b, Apbb2, Apln, Arap1, Arhgap44, Arhgef25, Asb2, Atp13a3, Atp13a5, Atp1a2,
Azin1, B4galnt1, Bcl2l11, Bcl6b, Bmp1, Bmp2, Bmp5, Bmx, Ca14, Ca7, Cacna1h, Cald1, Casq2, Cav1, Cavin3, Ccdc136, Ccdc88c, Ccl19, CCL21C, Cd109, Cd93, Cdh13, Cdh6, Cdk19, Celf2,
Cemip2, Clstn1, Cnnm2, Col14a1, Col18a1, Col23a1, Col4a5, Col5a2, Col6a6, Col7a1, Crispld1, Dapk2, Dbn1, Dchs1, Dnah6, Dram1, Dst, Dstyk, Ecscr, Eeig2, Efhd1, Emilin1, Epb41l4a, Epha7, Epop,
Ets2, Eva1c, Fam114a1, Fam181b, Fasn, Fbln2, Fbln5, Fbxo10, Fgfr3, Fhl1, Filip1l, Fjx1, Fkbp10, Flnc, Fndc1, Fosl2, Fzd10, Gask1b, Gcnt1, Gcnt2, Gja4, Glul, Gm10052, Gm13394, GM20425,
Gm5127, Gper1, Gpihbp1, Gpr55, Gprc5b, Gsdmd, H2-Q6, Hbb-y, Hdac3, Hdac9, Hif1a, Hmga1b, Hsf4, Hyal2, Ifitm3, Igfbp4, Igfbp5, Ildr2, Iqsec3, Irf6, Irx3, Isg20, Itih5, Itprid2, Jag1,
Kit, Lama2, Lamb1, Lgals4, Lhx6, Lifr, Limd2, Lmo1, Loxl2, Lpin3, Lrrc32, Lsm7, Ltbp1, Lyl1, Fez1, Mamdc2, Map1b, Marcks, Marcksl1, Mark1, Mcam, Mdk, Mertk, Mgat4a, Mmp14,
Mmp17, Moxd1, Nav1, Ndst1, Nhsl2, Nkd2, Nlgn2, Nod2, Nos1, Npnt, Npr1, Nr2f2, Obscn, Ogn, Olfm5, Olfml2a, Or51e1, Or51e2, Osbpl10, P2ry2, Parp3, Pcdhb7, Pcp4l1, Pcsk6, Pde4d,
Peak1, Pex5l, Phc1, Phf24, Pi16, Pik3c2b, Pik3r3, Plcb4, Plcg2, Plec, Pln, Plscr1, Plscr2, Prcp, Prdm16, Prnd, Prnp, Prr15, Ptn, Ptprj, Pxdn, Rab8b, Rapgef5, Rara, Rdx,
Rgs4, Rnf152, Rnf183, Robo1, Ror1, Rpl10-ps1, Scd2, Scn4b, Scube2, Sec14l2, Sec24d, Selenom, Septin1, Serpinf1, Sgk1, Slc12a5, Slc1a3, Slc1a4, Slc26a10, Slc6a17, Sox13, Sox4, Srl, St14, Stc2,
Synj2, Tada2a, Tcim, Tcirg1, Tcn2, Thsd7a, Timp3, Tll1, Tmem252, Tnfrsf19, Lcp1, Trp53i11, Trp53inp2, Trpc3, Tspan2, Unc93b1, Usp54, Vegfa, Vegfc, Vim, Vstm2b, Wnt5a, Zfp36l1, Zmynd15, Zyx

Down-regulated or lower (250):
2310022B05Rik, Abcc4, Acsl3, Adk, AI661453, AIM1, Akr1c14, Akt3, Aldh1a1, Angpt2, Ank, Apcdd1, Arhgdib, Arhgef10, Arhgef16, Arhgef3, Arl4d, Atp10a, AU021092, B4galt4, B4galt5, Baiap2, Bcl2l1, Bok, C130074G19Rik,
Ca4, Cables1, Camk2n1, Cavin2, Ccdc141, Ccdc28b, Cd59a, Cdc14a, Cdkn2b, Chka, Chst2, Cltb, Cracr2b, Cramp1, Csrp2, Ctsh, Ctsl, Cyp2d22, Dand5, Dapk1, Ddah1, Degs2, Dennd11, Dixdc1, Dll4,
Edn3, Emcn, Emp2, Enc1, Eng, Esm1, Esyt2, Extl3, Ezr, F5, Fam117b, Fam13a, Fam171a2, Fam43a, Far2, Fcgrt, Fgfbp1, Fn1, Fnbp1l, Focad, G6pc1, Gab1, Gabarapl1, Galnt15, Gas6,
Gatm, Gja1, GM10717, GM10718, GM10719, GM10720, GM10721, GM10722, GM10800, GM10801, Gm10819, GM11168, Gm12918, Gm14391, Gm15459, Gm42857, Gm44503, Golm1, Gpr146, Gpr4, Grb7, Gstm1, Gstm2, H2bc3, Hba-a1,
Heatr5a, Heg1, Hint2, Hmcn1, Hmgb2, Hspa12b, Igf1r, Igsf5, Insr, Islr2, Ism1, Itga2b, Ivns1abp, Kank4, Klhl3, Klhl4, Klk8, Krt222, Lepr, Lfng, Lnx2, Lrfn4, Lrp5, Ltbp2, Ltbp4,
Ly75, Mafk, Map3k8, Map6, Mcc, Mea1, Megf6, Mgll, Mid1, Mindy1, Mkrn1, Mlph, Mturn, Myl12b, Myo10, Myo1c, Ncoa3, Ndnf, Ndrg1, Ndufaf7, Nipal3, Notum, Tec, Pakap, Palm,
Pam, Papln, Paqr7, Pcmtd1, Pcx, Pdgfd, Pear1, Pglyrp1, Pigg, Pik3ip1, Pim3, Pink1, Pkp4, Plekhh2, Pltp, Plxna2, Plxna4, Pop5, Ppp2r2d, Prkcb, Prom1, Proser2, Psmc3, Ptgfrn, Pxdc1,
Rab11fip1, Rasgrp2, Rbm20, Ret, Retreg1, Retreg3, Rhod, Rin2, Rnaset2a, Rnf144b, Robo4, Rpl36, Rps12-ps3, Rps5, Rras2, S100a13, S1pr4, Sec14l1, Serpinb6a, Serpinb6b, Sh3tc1, Shld1, Shroom1, Slc15a2, Slc16a1,
Slc16a9, Slc1a1, Slc31a1, Slc38a5, Slc3a2, Slc40a1, Slc7a1, Slc7a5, Slc9a2, Smoc2, Smox, Smpdl3a, Sort1, Spns2, Spock2, Spred2, Srarp, Sri, Ssx2ip, St3gal6, Stard8, Stk17b, Stra6, Stxbp6, Synm,
Syt15, Syt7, Sytl2, Tacc2, Taldo1, Tbc1d4, Tdrp, Tiam1, Tmem204, Tmem245, Tmem63a, Tmem98, Tprg1l, Trib2, Trim16, Trpm6, Tsc22d3, Tspan13, Tspan17, Utp14b, Vsir, Wdr91, Ywhah, Zbtb8a, Zfp715
